Organism: Homo sapiens
Source: Enrichr library LINCS L1000 Chem Pert
Set type: genes differentially expressed after treatment with a drug or compound
Resource: https://clue.io/

Up-regulated or higher (59):
BMP15, DDB2, RARB, ANKRD12, AASS, ARL4A, PLCB3, C2orf68, IFNA2, BBS4, IL16, GINS3, FAM234B, DUSP14, CD81, AURKA, ICAM3, CEP83, KAT6B, NPBWR2, PTMA, BLNK, TIMM9, PMP22, CPN2,
CALCRL, ACAT2, PNLIPRP2, STAT3, CLCN4, ANAPC5, XK, ATIC, PMPCA, BRD3OS, CEP97, NR2F6, DR1, CYP1A2, EPS8, ANO10, BLK, GGCX, HESX1, CBLL1, NR0B1, ST3GAL6, APOE, CLN3, GABBR2,
APBB2, CUL3, GTF3C2, ERG, PSMG1, ADRA1A, EIF4ENIF1, ITGB3, BPIFA1

Down-regulated or lower (42):
- ARMH3 (armadillo like helical domain containing 3)
- ZNHIT2 (zinc finger HIT-type containing 2)
- DSG2 (desmoglein 2)
- ZNHIT3 (zinc finger HIT-type containing 3)
- ALPK3 (alpha kinase 3)
- ADH5 (alcohol dehydrogenase 5 (class III), chi polypeptide)
- RPN1 (ribophorin I)
- ZSCAN12 (zinc finger and SCAN domain containing 12)
- CRIM1 (cysteine rich transmembrane BMP regulator 1)
- DAXX (death domain associated protein)
- ASB1 (ankyrin repeat and SOCS box containing 1)
- BRF2 (BRF2 general transcription factor IIIB subunit)
- ARHGEF40 (Rho guanine nucleotide exchange factor 40)
- ABCA5 (ATP binding cassette subfamily A member 5)
- ZNHIT6 (zinc finger HIT-type containing 6)
- CISD1 (CDGSH iron sulfur domain 1)
- BTN3A3 (butyrophilin subfamily 3 member A3)
- ZNF783 (zinc finger protein 783)
- B4GALT7 (beta-1,4-galactosyltransferase 7)
- TIAM1 (TIAM Rac1 associated GEF 1)
- HROB (homologous recombination factor with OB-fold)
- ATP5MJ (ATP synthase membrane subunit j)
- EGFR (epidermal growth factor receptor)
- ENPP1 (ectonucleotide pyrophosphatase/phosphodiesterase 1)
- FGA (fibrinogen alpha chain)
- DOCK6 (dedicator of cytokinesis 6)
- ASMT (acetylserotonin O-methyltransferase)
- EPAS1 (endothelial PAS domain protein 1)
- ZNF586 (zinc finger protein 586)
- LSR (lipolysis stimulated lipoprotein receptor)
- DKK3 (dickkopf Wnt signaling pathway inhibitor 3)
- GPRASP3 (G protein-coupled receptor associated sorting protein family member 3)
- MELK (maternal embryonic leucine zipper kinase)
- ZSCAN16 (zinc finger and SCAN domain containing 16)
- GPATCH3 (G-patch domain containing 3)
- CDC14B (cell division cycle 14B)
- ZYX (zyxin)
- BAHCC1 (BAH domain and coiled-coil containing 1)
- ZNF79 (zinc finger protein 79)
- EFCAB11 (EF-hand calcium binding domain 11)
- ZZEF1 (zinc finger ZZ-type and EF-hand domain containing 1)
- TP53BP2 (tumor protein p53 binding protein 2)

Set: CPC015 A375 6H-mycophenolate mofetil-10.0
